# LJP009 HEPG2 24H-JNK-IN-5A-1.11

Organism: Homo sapiens
Source: Enrichr library LINCS L1000 Chem Pert
Set type: genes differentially expressed after treatment with a drug or compound
Resource: https://clue.io/

Up-regulated or higher (35):
- ALCAM (activated leukocyte cell adhesion molecule)
- ANXA3 (annexin A3)
- AZGP1 (alpha-2-glycoprotein 1, zinc-binding)
- CA2 (carbonic anhydrase 2)
- CAV2 (caveolin 2)
- CCN1 (cellular communication network factor 1)
- CHIC2 (cysteine rich hydrophobic domain 2)
- COL4A5 (collagen type IV alpha 5 chain)
- CST3 (cystatin C)
- EMP3 (epithelial membrane protein 3 (MAM blood group))
- FABP4 (fatty acid binding protein 4)
- FOSL1 (FOS like 1, AP-1 transcription factor subunit)
- G6PD (glucose-6-phosphate dehydrogenase)
- GLIPR1 (GLI pathogenesis related 1)
- GRB10 (growth factor receptor bound protein 10)
- ITGAV (integrin subunit alpha V)
- KRT18 (keratin 18)
- KRT7 (keratin 7)
- MAGEA3 (MAGE family member A3)
- MAGEA6 (MAGE family member A6)
- MOK (MOK protein kinase)
- PODXL (podocalyxin like)
- PRNP (prion protein (Kanno blood group))
- REG1A (regenerating family member 1 alpha)
- RNASE1 (ribonuclease A family member 1, pancreatic)
- S100A2 (S100 calcium binding protein A2)
- SLC7A11 (solute carrier family 7 member 11)
- TGFB1 (transforming growth factor beta 1)
- TIMP1 (TIMP metallopeptidase inhibitor 1)
- TMEM123 (transmembrane protein 123)
- TNIK (TRAF2 and NCK interacting kinase)
- TOMM34 (translocase of outer mitochondrial membrane 34)
- TRBC1 (T cell receptor beta constant 1)
- XIST (X inactive specific transcript)
- ZMAT3 (zinc finger matrin-type 3)

Down-regulated or lower (80):
ALDH3A2, APOH, C4BPA, CA12, CD200, CDC50B, CDK1, CEACAM5, CEBPA, CHEK2, CLU, COL15A1, COL1A2, COL3A1, COL5A2, COL6A3, CREB3L2, CRIP1, CXCL5, CYB5A, DDX3Y, DLK1, DTL, EIF1AY, EMP1,
EMX2, ESR1, FGG, FMOD, GLO1, GREB1, HBB, HLA-DRB1, HMGA2, HMOX1, IGFBP2, IGFBP5, IL1R1, IMPA2, KDM5D, KLK10, KLK11, KRT4, LGR4, LOC100505650, LRIG1, MAP2K6, MPZL2, MUC16, MUC4,
MUC5B, MYH10, NEDD4L, NID2, NREP, OLFML3, PDZRN3, PECR, PEG3, PENK, PGM1, PLPP3, RAD51AP1, RNASE4, RPS4Y1, RRM2, SCGB2A1, SLC47A1, SORBS2, SPINK5, STC1, TFPI2, TMEM100, TMEM176A, TMEM176B,
TOP2A, TUBA1A, UBE2C, VCAM1, WFDC2
